CPC012 PC3 24H-BRD-K21165668-10.0
Homo sapiens, Enrichr library LINCS L1000 Chem Pert

Set type: genes differentially expressed after treatment with a drug or compound
Resource: https://clue.io/

Up-regulated or higher (34):
DLD, NAXD, ARHGEF18, SNCA, CHRDL1, NALF2, DSG2, CTSL, INF2, CA12, DLGAP1, BATF, EP400, CRISP1, FEZ2, PROM1, C2CD5, PRKCI, TANC2, IL22RA1, GNB5, CBFA2T2, GMNN, IFNW1, DCAF11,
ARHGAP11A, NOTCH1, RNF34, ARHGAP28, COLGALT2, DNAJC9, DLGAP4, ASRGL1, INVS

Down-regulated or lower (6):
CSNK1G1 CTNNA1 ACTL8 CSNK1A1 EPB41L2 ACTL7B
